Gene list: Hiltonol Prna Stimuli Cdc1S GSE142630 1
Species: Homo sapiens
Database: Enrichr library RNAseq Automatic GEO Signatures Human
Study: GSE142630
Set type: genes differentially expressed between conditions of a GEO RNA-seq study

Up-regulated or higher (250):
ABCE1, ABCG1, ABHD3, AC010970.2, ACHE, ADAM19, AEN, AIM2, AIRE, ALAS1, ANKMY2, ANKRD22, ANO7L1, ARHGEF11, ARHGEF19, ARID5A, ARL2-SNX15, ATF3, ATG16L1, BAG2, BLVRA, BLZF1, BPHL, BRCA2, BRF2,
BRIP1, C2CD3, C3orf38, C4orf46, CACNB1, CAPG, CCL19, CCL5, CD38, CD80, CD86, CDC14B, CDCA5, CDHR3, CDK18, CFB, CFLAR, CKB, CNP, CNST, COA1, COL5A3, COX5A, CUL1, CUZD1,
CXCL11, CXCL9, DDX60, DENND3, DHX58, DLGAP3, EBF4, EHD1, ELMO2, ENPP4, ENTHD1, ETFDH, ETV7, EXOG, EXOSC1, EXOSC9, FBLN2, FBXO10, FBXO5, FBXO6, FERRY3, FOXP4, GALNT2, GBP4, GBP5,
GCH1, GCNT1, GJA4, GJB4, GNG5, GPA33, GPC5, GPIHBP1, GPR160, GPR180, HABP4, HAPLN3, HESX1, HIRA, HLA-J, HPCAL1, HSH2D, HSPB1, HTR3E, HYCC1, IFI16, IFIH1, IGFBP4, IL15RA, IL17RD,
IL7, IMPDH1P10, IRF8, ITGA1, KCNMB1, KIAA0040, KLF4, KLHDC7B, KPTN, L2HGDH, LASP1, LGMN, LHFPL6, LIF, LPCAT1, LSM11, MAP3K13, MAPKBP1, MASTL, MATN2, MELK, MNDA, MRPL12, MRPL40, MTMR1,
MTRF1L, MVB12B, MYH7, MYL9, MYO1E, MYO9B, NAPA, NDUFA9, NDUFAF4, NEK6, NEURL3, NFATC2, NFKBIZ, NLRP3, NMI, NOC3L, NOS2, NOTCH1, NPFFR1, NR5A2, NT5C3A, NTN1, NUB1, NUDCD1, OAF,
OASL, PDGFRL, PGAM1, PGAP1, PI4K2B, PLAAT2, PLAAT3, PLEKHA2, PLEKHG6, PML, PNPT1, POMP, PPM1K, PPP2R1B, PPP3CC, PRAG1, PRAME, PRMT7, PRRG2, PSMA2, PSMA6, PSMB9, PSMD14, RAP1GAP, RBBP8,
RBM19, RCSD1, RET, RFC2, RHBDD3, RIMS2, RNF31, RP11-234B24.6, RPS6KA2, RRN3P3, RUNX3, SASS6, SCLT1, SERPINA1, SERPINB10, SERPINB6, SERPINE2, SLC26A9, SLC35B4, SLC38A5, SLC41A1, SLC7A1, SLFN12, SLFN5, SMC6,
SNX27, SP110, SP140, SPATS2L, SSTR2, STAP2, STK17A, STK17B, SWT1, SYNE3, TAP1, TAP2, TBC1D1, TBC1D22B, TCF7, TDRD7, TENT2, THAP3, TM2D2, TMEM106A, TMEM120A, TMEM132B, TMEM38B, TMPO, TNFRSF9,
TOMM20P2, TOMM5, TOR1B, TREML1, TRIM22, TRIM29, TRIM35, TTC38, TTYH2, TUBB2A, TUBB2B, UBA7, USP18, UTP3, VAC14, VCL, VEZT, WASL, WDFY1, WDFY2, ZFP41, ZFYVE26, ZNF496, ZNFX1, ZSCAN2

Down-regulated or lower (250):
BAIAP2, STX7, PHGDH, FERMT3, PPP3CA, IFT20, PLEK, AGAP3, PRDX6, LYZ, CAPN3, ITGAL, ASNS, ACAP3, ADCY10P1, SLC16A5, CXCR4, AL365273.1, PHLDA1, ACSS1, DPEP2, ARL14EP, ADTRP, EIF4EBP1, PLXNA4,
LPXN, MYCL, FTH1, HOMER2, RARRES2, PDE4D, SMIM14, IL13RA1, SYNJ2, USP49, HNRNPAB, PFDN5, ADA2, FYCO1, RTL5, GPAT3, ARHGDIB, TGFBR2, CCSER1, MYO1F, WDR33, IQCN, CERK, ATP5F1E, DEXI,
PRKAR1A, FOXD4L4, TMEM14B, ST20, CTBP2, GANC, AKAP6, CALM1, CHST11, MARCHF1, PABPC4, OSBPL8, CORO1A, IGFLR1, LCAT, CDK2AP1, GNA12, FOXD4, TPRG1L, SLC12A4, SORL1, DUSP14, KLC2, RANBP9, NQO1,
FCGRT, ARRDC2, GABARAP, ZNF398, TRAM2, TTC39A, ABCA7, SLC1A5, ZNF852, EPAS1, LIMD2, SLC1A4, MRTFB, SPAG5, SMARCC1, CHD4, SS18, MPZL2, TPD52L2, USF2, DTX1, SEC14L1, DNAJC4, ACP6, GPR31,
H3-3A, FHL1, KAT2B, LAPTM5, RP11-848P1.9, CRIM1, CYP2S1, DOCK8, ALPK2, AD000671.6, ZNF768, VANGL1, INSM1, PDGFC, KDM7A, TNNT2, ENTPD1, TSHZ1, RP13-128O4.3, MOB3B, ACKR4, JCHAIN, PNOC, FBXW10B, E2F3,
GNAO1, TMEM97, CAMSAP2, MAN2B1, WNT2B, CPQ, AFDN, PIK3CA, NCK1, ANXA1, SMAD3, ARL6IP4, ZNF623, EYA4, PHACTR1, TOR4A, TM4SF5, SELPLG, TBC1D9B, TIMP1, CC2D2B, TCTN3, ENOX2, PNKD, TG,
CUX1, STEAP1, SDC2, ZNF621, CRACD, UBE2R2, STK38, CUL7, CXCL16, DCLRE1B, CD5, PDE3B, SFXN3, IMPDH1, PIP5K1B, LRWD1, ANO8, PLAC8, DNMT3L, TLR8, GPR107, ATP6V1B2, FOXD4L3, BRICD5, PDCD1LG2,
SIPA1L3, TRPV1, RPL10, HMBOX1, RASAL1, TMEM273, NEURL4, DSG2, CEP63, EEPD1, OAT, ARMC9, MYOM1, EEIG2, TRIM52, SEC22C, IGKC, ZNG1A, CYTH2, ZNF629, PCK2, EIF4B, PDE4A, POLD4, RYK,
KCTD12, RNASE6, MEF2D, ICAM4, ZNF746, RASSF3, PGD, DDI2, DYNLL1, AC098826.5, GCLC, ZNF777, TMEM14C, THBS1, TTC5, FOXD4L6, TOR3A, FLG2, RPL23AP87, RAPGEF1, COMMD7, CARD9, KIT, MICAL1, STAM,
ITGAE, BCS1L, CECR2, LORICRIN, INPPL1, IQSEC2, VMO1, CTLA4, TTC9, WDR91, LOC102724560, ZMYND15, ZXDC, MXD4, PIAS2, PIK3CB, KIAA0232, REPS2, EFHC1, GAB1, ACAD11, ADO, P2RX5, AIF1, APLP2
